Esr1 KO mouse GSE53812 sample 2898
Mus musculus, Enrichr library Gene Perturbations from GEO

Study: GSE53812
Set type: genes differentially expressed after knockdown, knockout, mutation or overexpression of the named gene
Resource: http://www.ncbi.nlm.nih.gov/geo/

Up-regulated or higher (351):
1110004F10Rik, A430005L14Rik, Abhd4, Acaa2, Acadvl, Acot1, Acta2, Actg1, Actg2, Adgre5, Adk, Aebp1, Ahsa1, Akr1a1, Aldoa, Angptl4, Anp32b, Anxa1, Anxa8, Ap1s1, Ap3b1, Apoe, Arl6ip5, Atp13a2, Atp5f1c,
Atp5f1e, Atp5mc2, Atp6v1g1, Bst2, C3, Cacybp, Calm2, Capzb, Carhsp1, Cavin2, Cbr2, Ccdc80, CCL21C, Ccn2, Ccng2, Cct5, Cd14, Cd63, Cd74, Cdc37, Cdc5l, Ces1d, Cfb, Cfh, Chchd2,
Chmp4b, Clca1, Cldn5, Clta, Cnbp, Cnn1, Col1a2, Col6a1, Comt, Cox4i1, Cox5b, Cox6a1, Cpe, Crip1, Csrp1, Csrp2, Ctnnb1, Ctsd, Ctss, Ctsz, Cyb5a, Cyp2f2, Dazap2, Dbp, Ddah2,
Ddit4, Ddost, Des, Dnaja1, Dnajb1, Dnttip2, Dpt, Dstn, Dync1i2, Dynll1, Eef1g, Eef2, Efemp1, Ehmt2, Eif1, Eif2b2, Eif3c, Eif3f, Eif3g, Eif3h, Eif3l, Eif3m, Eif4a2, Eif4h, Elob,
Emc10, Emg1, Eml2, Nbl1, Esd, Ftl1, Fxyd6, Gabarapl1, Gas1, Gdi2, Gm13777, Gm6548, Gnai3, Gnb2, Gpi1, Gpx1, Gstm1, Gstm3, H2-Ab1, H2-D1, H2-Eb1, H2-K1, H2-Q2, H2-Q5, H2ac1,
H2az1, H2az2, H3c4, H3f3a, Hexim1, Hmgn1, Hnrnpab, Hnrnpm, Hsp90aa1, Hsp90ab1, Hspa1a, Hspa8, Hspb1, Hspd1, Hsph1, Htra3, Hyal2, Idh3g, Ifitm1, Ifitm3, Igfbp6, Ik, Irf2bpl, Bri3, Jund,
Kctd15, Klf10, Klf4, Klf6, Krt15, Krt19, Krt8, Lamp1, Lamtor3, Laptm4a, Lgals1, Lgals3, Lonp2, Lsm3, Lsm4, Lsp1, Ltbp4, Lum, Lyz1, Lyz2, Lzts2, Maf1, Maged2, Map1lc3b, Marcks,
Mat2a, Max, Megf8, Mfge8, Mgp, Mknk2, Moxd1, Mrfap1, Psap, Mtch1, Myh11, Myl6, Myl9, Mylk, Ndufa13, Ndufb8, Nedd8, Nenf, Nfkbia, Npdc1, Npm1, Nsfl1c, Nucleolin, Nudc, Oaz1, Ogn,
P4hb, Paip2, Park7, Pbxip1, Pcna, Pcnp, Pcolce, Pcp4, Pgrmc1, Phc2, Pigt, Pnkd, Pnrc1, Polr1c, Postn, Ppid, Ppp1ca, Ppp1cc, Prdx2, Prelp, Prmt2, Psenen, Psma7, Psmb6, Psme1,
Ptn, Pttg1ip, Pura, Rab5c, Rabac1, Rad21, Raly, Rarres2, Rasl2-9, Rcn3, Rnase4, Rnh1, Rnpepl1, Rp9, Rpl10, Rpl10a, Rpl13a, Rpl15, Rpl17, Rpl18, Rpl18a, Rpl19, Rpl26, Rpl28, Rpl34,
Rpl35, Rpl36, Rpl4, Rpl41, Rpl5, Rpl7, Rpl7a, Rpl8, Rplp0, Rps10, Rps13, Rps14, Rps15, Rps15a, Rps18, Rps19, Rps2, Rps23, Rps25, Rps26, Rps29, Rps3a1, Rps5, Rps8, Rps9,
Rpsa, Rspo1, Rsrp1, S100a11, S100a6, Sap30l, Saraf, Sart1, Scap, Sdcbp, Selenof, Selenom, Sem1, Septin2, Serinc1, Serpina1d, Serpinb11, Serping1, Sf3b2, Sfr1, Sgce, Spp1, Slc25a4, Slc25a5, Smtn,
Snrpb, Snrpg, Snx1, Snx17, Snx5, Sparc, Sparcl1, Sqstm1, Sumo1, Supt4a, Supt5, Tagln, Tagln2, Tceal6, Tgoln1, Timp2, Tm4sf1, Tmbim6, Tmed9, Tmem176b, Tmem43, Tmem50a, Tmsb4x, Tpm1, Tpm2,
Tpm4, Tprg1l, Trir, Tspan4, Tuba1a, Tuba1b, Tuba3a, Tubb5, Txnip, U2af1, Ubb, Ubc, Ube2s, Uqcrc2, Uqcrh, Use1, Vapb, Vdac1, Vti1b, Xpc, Ybx1, Ywhaq, Zc3h11a, Zfp637, Zyx

Down-regulated or lower (249):
Cdk9, Irf2bp2, Fxyd4, Chchd10, Zfp36l1, Syn1, Txndc17, Ndufb11, Pamr1, Ptma, Rps7, Cox7a2l, Fam168b, Wt1, Rps15a-ps4, Rps20, Sharpin, Midn, H1f2, Golga4, Selenok-ps1, Adgra2, Brd2, Rpl9, Esr1,
Arhgef25, Gas5, Igfbp7, Ifi27l2a, Fhl1, Pagr1a, Clic1, Zfp503, Dio2, F3, mt-Nd4l, Ptp4a2, Cd34, Fryl, Utp11, Cox17, Srsf5, Thy1, Pttg1, Maf, Cox6c, Rps27a, Rps27, Gstm2, Cox14,
Snrpf, Preb, Zbtb4, Mrpl55, Slc6a6, Stk25, Tomm7, Rpl37a, Rpl23, Pheta1, Slc2a1, Atp5mc3, Fzd1, Grcc10, Id2, Dcn, Morf4l2, Myl12b, Ppp3ca, Rhoc, Rplp2, mt-Co2, Aqp1, Hoxa11, Rgma,
Mpzl1, Uqcc3, Plac9, Rpl11, 2310010J17Rik, Apcdd1, Rpl38, Rps12, Dctn3, Uba52, Cyb5b, Srrm2, Fabp4, Cbx7, Rpl3, Rab6b, Rpl12, Tspan31, H3f3b, Cox7a2, Cd9, Tgfbi, Plpp3, Rps11, Ddr1,
Ndufb3, Itgb5, Ptprf, Ppp1cb, Psmd3, Ndufa7, Pi4k2a, Numa1, Ptpra, 1110038B12Rik, Anpep, Tpt1, Arhgap35, Mt2, Cxcl14, Fau, Slc25a11, Ppic, Fbxo32, Lrrc17, Mgrn1, Zfas1, Pdgfrb, Id1, Echdc2,
H1f10, Mmp11, H3c14, Krtap4-6, Gm9757, Crip2, Myh9, Gdpd3, Bola1, Strn3, Sfrp2, Miip, Rin2, Fasn, Eef1a1, Slc7a8, Meis2, Mitf, Pabpc1, Zcchc7, Tbx3, Ubald2, Hmgb1, Ndst1, Clasrp,
Erh, Coxfa4, Pink1, C1ra, Rps24, Rps4x, Lypla2, Maged1, Atp5po, Fbln1, 8430428J23Rik, Cirbp, Fbrsl1, Cdk2ap2, Sec61a1, Gsn, Adamdec1, Plekhs1, Selenop, Rps16, Rpl27, Scd1, Cd81, Ctsl, Calb1,
Hdac5, Ptms, Jchain, Slc4a7, Lrrc58, Actr10, Gpc1, Rpl30, Plekho1, Haus4, Pcbp1, Atp5mk, Dctn6, Rpl23a, Timm44, Anapc5, Grn, Klhl26, Mbtps1, Acbd4, Serpinh1, Zbtb20, Rps21, Actn4, Ldhb,
Cldn10, Rpl39, Wfdc2, Calm3, Dpf1, Siva1, Hint1, Matn2, Atf5, Pacsin3, Rnf7, Fam111a, Dynlt1b, Ramp2, Hoxa10, Neat1, Cfd, Selenbp1, Polr3gl, Sprr2a1, Pnpla2, AY036118, Tfap2e, Crybg3, Gmpr,
Lrig3, Erdr1x, Rplp1, Pdia3, Gpc3, Tgif2, Gstp1, Taok1, Cc2d1b, Tut1, Dnal4, Ewsr1, Rusc1, Klf2, Rpl35a, Rack1, Ndufa8, Igf2r, Hddc2, Gm12503, Romo1, Pdgfra, Fam193b, Cdkn1c
